Organism: Homo sapiens
Source: Harmonizome dataset LINCS L1000 CMAP Signatures of Differentially Expressed Genes for Small Molecules
Set type: small molecule perturbation
Association: gene-small molecule associations by differential expression of gene following small molecule perturbation
Measurement: gene expression by L1000 assay

Increased expression (16):
- ATP6V1D (ATPase H+ transporting V1 subunit D)
- CALD1 (caldesmon 1)
- F12 (coagulation factor XII)
- F5 (coagulation factor V)
- MAFB (MAF bZIP transcription factor B)
- MYO6 (myosin VI)
- NKX3-1 (NK3 homeobox 1)
- NRIP1 (nuclear receptor interacting protein 1)
- PALLD (palladin, cytoskeletal associated protein)
- RAB4A (RAB4A, member RAS oncogene family)
- RTN3 (reticulon 3)
- SLC12A2 (solute carrier family 12 member 2)
- TBC1D9 (TBC1 domain family member 9)
- TOB1 (transducer of ERBB2, 1)
- TSPAN7 (tetraspanin 7)
- WASF3 (WASP family member 3)

Decreased expression (16):
- RGS1 (regulator of G protein signaling 1)
- PLIN2 (perilipin 2)
- ITGA4 (integrin subunit alpha 4)
- ZIC1 (Zic family zinc finger 1)
- KRT6A (keratin 6A)
- MAN2A1 (mannosidase alpha class 2A member 1)
- PCDH9 (protocadherin 9)
- MX1 (MX dynamin like GTPase 1)
- CCNA1 (cyclin A1)
- CALB1 (calbindin 1)
- SFN (stratifin)
- TACSTD2 (tumor associated calcium signal transducer 2)
- XIST (X inactive specific transcript)
- GPM6B (glycoprotein M6B)
- APBB2 (amyloid beta precursor protein binding family B member 2)
- ITFG1 (integrin alpha FG-GAP repeat containing 1)

Gene set: BRD-A32161980_H-5832_VCAP_6.0_h_10.0_um
